Organism: Homo sapiens
Source: Harmonizome dataset LINCS L1000 CMAP Signatures of Differentially Expressed Genes for Small Molecules
Set type: small molecule perturbation
Association: gene-small molecule associations by differential expression of gene following small molecule perturbation
Measurement: gene expression by L1000 assay

Increased expression (65):
GLUL THBS4 SAT1 HMGCS1 SERPINH1 RARRES1 COMP AGR2 DNAJB9 IGKV1-5 SPTAN1 RBM47 GPX2 XBP1 GADD45B CYP1B1 PIR DHCR24 PDCD4 BAG3 CKS2 1060P11.3 H2AC6 HSPA6 PCDH9
HMOX1 PCYOX1 SFRP4 COL5A2 CST3 GABARAPL1 AKAP8L HLA-DRA ADGRG6 ELF1 IGKV4-1 PDIA3 PPARG HSPH1 MYL9 NAV2 CXCL5 CRELD2 RCN1 TIMP3 SPR MAOA CEACAM6 MSMB EFEMP1
XIST PIK3R3 FBLN1 SPINT2 HSP90B1 TENT5A APOD FXR1 INSR ME1 DNAJB1 RGS2 P4HA2 CPNE3 ERMP1

Decreased expression (83):
- ADAM19 (ADAM metallopeptidase domain 19)
- AMIGO2 (adhesion molecule with Ig like domain 2)
- APOBEC3B (apolipoprotein B mRNA editing enzyme catalytic subunit 3B)
- ARL4C (ARF like GTPase 4C)
- ASF1B (anti-silencing function 1B histone chaperone)
- ATAD2 (ATPase family AAA domain containing 2)
- CA2 (carbonic anhydrase 2)
- CALML5 (calmodulin like 5)
- CCNE1 (cyclin E1)
- CCNE2 (cyclin E2)
- CDC25A (cell division cycle 25A)
- CDC45 (cell division cycle 45)
- CDC6 (cell division cycle 6)
- CDCA4 (cell division cycle associated 4)
- CDK2 (cyclin dependent kinase 2)
- CDKN1A (cyclin dependent kinase inhibitor 1A)
- CENPU (centromere protein U)
- CHAF1A (chromatin assembly factor 1 subunit A)
- DNAJA3 (DnaJ heat shock protein family (Hsp40) member A3)
- DNMT1 (DNA methyltransferase 1)
- DTL (denticleless E3 ubiquitin protein ligase adapter)
- DUSP4 (dual specificity phosphatase 4)
- DYNLT1 (dynein light chain Tctex-type 1)
- E2F2 (E2F transcription factor 2)
- EEF1A2 (eukaryotic translation elongation factor 1 alpha 2)
- EIF5A (eukaryotic translation initiation factor 5A)
- EXO1 (exonuclease 1)
- EZH2 (enhancer of zeste 2 polycomb repressive complex 2 subunit)
- FANCI (FA complementation group I)
- FEN1 (flap structure-specific endonuclease 1)
- FGFR3 (fibroblast growth factor receptor 3)
- FOSL1 (FOS like 1, AP-1 transcription factor subunit)
- FXYD6 (FXYD domain containing ion transport regulator 6)
- GINS1 (GINS complex subunit 1)
- GINS2 (GINS complex subunit 2)
- GNAS (GNAS complex locus)
- GREM1 (gremlin 1, DAN family BMP antagonist)
- HELLS (helicase, lymphoid specific)
- HP (haptoglobin)
- HPCAL1 (hippocalcin like 1)
- ID2 (inhibitor of DNA binding 2)
- IDH2 (isocitrate dehydrogenase (NADP(+)) 2)
- IER2 (immediate early response 2)
- IER3 (immediate early response 3)
- INPP4B (inositol polyphosphate-4-phosphatase type II B)
- JUN (Jun proto-oncogene, AP-1 transcription factor subunit)
- LIG1 (DNA ligase 1)
- LTF (lactotransferrin)
- MCM2 (minichromosome maintenance complex component 2)
- MCM3 (minichromosome maintenance complex component 3)
- MCM4 (minichromosome maintenance complex component 4)
- MCM5 (minichromosome maintenance complex component 5)
- MCM6 (minichromosome maintenance complex component 6)
- MYBL2 (MYB proto-oncogene like 2)
- NIBAN1 (niban apoptosis regulator 1)
- PCNA (proliferating cell nuclear antigen)
- PHLDA1 (pleckstrin homology like domain family A member 1)
- PHTF2 (putative homeodomain transcription factor 2)
- PNMA2 (PNMA family member 2)
- POLE2 (DNA polymerase epsilon 2, accessory subunit)
- PRDX2 (peroxiredoxin 2)
- PRIM1 (DNA primase subunit 1)
- PXMP2 (peroxisomal membrane protein 2)
- RAD51 (RAD51 recombinase)
- RBM38 (RNA binding motif protein 38)
- RFC2 (replication factor C subunit 2)
- RFTN1 (raftlin, lipid raft linker 1)
- RNASEH2A (ribonuclease H2 subunit A)
- RRM2 (ribonucleotide reductase regulatory subunit M2)
- SERPINE2 (serpin family E member 2)
- SH2B3 (SH2B adaptor protein 3)
- SLC24A3 (solute carrier family 24 member 3)
- SMYD2 (SET and MYND domain containing 2)
- SRSF7 (serine and arginine rich splicing factor 7)
- STEAP3 (STEAP3 metalloreductase)
- STK10 (serine/threonine kinase 10)
- SUV39H1 (SUV39H1 histone lysine methyltransferase)
- TFRC (transferrin receptor)
- TIAM1 (TIAM Rac1 associated GEF 1)
- TLCD3A (TLC domain containing 3A)
- TRIB2 (tribbles pseudokinase 2)
- TUBA4A (tubulin alpha 4a)
- WNT5A (Wnt family member 5A)

Gene set: BRD-A19500257_geldanamycin_HCC515_24_h_10_um
